Perturbed factor: Myc (DataSet_11_310)
Organism: Mus musculus
Source: KnockTF
Method: differential expression after knockdown or knockout of a transcription factor or cofactor; direction is not given

Most changed genes, in the source's order (200):
Pira6, Raet1a, Pira7, Pira4, Ctxn3, Snrpc, Pcdha3, Mir5107, 2210409D07Rik, Pramel55, Tceal6, Tmt1a2, Cdx1, Relb, Slc23a2, Ear2, Pira1, Ugt1a5, Naip7, Hba-a1, Or2t26, Vmn1r90, Gm13272, Adora3, Pramel3e,
AU040972, Nek11, Ugt1a10, Hbb-b1, Ugt1a1, Rpl27a, Ugt1a9, Itm2a, Ugt1a2, Or10p22, Rpl22l1, Cd300c, Tchh, Raet1c, Tpt1, Lyzl4, Artn, Catsperd, Col9a1, Tmprss2, St8sia2, Syn3, Hapln1, Rpl18, Cylc1,
Crygf, Rps9, Apol7c, Cd63, Muc6, Gm15348, Ppp1r14b, Unc5d, Gpha2, Cdh13, Cd300a, Snord83b, Cd82, 1110032F04Rik, Muc2, Pappa, C030034L19Rik, Ushbp1, Eif4ebp1, Igdcc3, Rtn2, Dag1, Gstm1, Tcf23, Wnt8b,
Nipal4, Mbd1, Plekhd1, Tectb, Uhrf2, Gm6578, Sowahd, Papss1, Colec10, Ndufc1, Slc4a10, Pef1, Scarna17, M6pr, Usp53, Nop58, Cds2, Fhl1, Phkb, Ltap1, Lyar, Hnrnpa1, Nrep, Ctdsp1, Tyr,
Atp10b, Pgbd5, Gm16287, Tprg1l, Psmd7, 9330178D15Rik, Pik3c2g, Kcnc4, Kpnb1, Nr1i2, Tmem132b, Gnat2, 4930455H04Rik, Ptprt, Dhrs13, H2-Q2, Ndufa1, Zfp872, Gm15179, Srp54b, Atoh1, Ncald, A530016L24Rik, Prdm15, Kbtbd12,
Sez6l, Pcbp2, Or8b12, Atp1a3, Ankmy1, Amy2a3, Copb1, Tmem86b, Tmem26, Epm2aip1, Fabp12, Muc5ac, Khnyn, Efs, Grpr, Scube2, Gpatch2, Map1lc3b, Rpl38, Kcnk4, Hsp90ab1, Vgll2, Hmx3, Sv2c, Clk1,
Gm6313, Ywhaz, Aknad1, Bcan, Gapdhs, Myc, 1700029H14Rik, Hip1, 4930443O20Rik, Ppp1r12a, Zc3h11a, Mpped1, Sparc, Rpl5, Fsip1, Phf10, Smyd2, Plch2, Epha7, Ace3, Klhl2, Syt2, B930018H19Rik, Kif19a, Ptp4a1,
Atp4a, Pbp2, Slc15a3, Brcc3dc, Clec4g, Nptx1, Ubqln2, Gm20605, Lrat, Abcc12, Khdrbs1, Samd4b, Abca8a, Six2, Nufip2, 4933428C19Rik, Tmem9, Fibin, Tra2a, Gm7609, B430010I23Rik, Cobll1, Msc, Hcn1, Gstm2
